Gene set: GSE219154 4 V 9 ASPIRIN HUMAN
Species: Homo sapiens
Database: Enrichr library RummaGEO DrugPerturbations 2025
Study: GSE219154
Set type: genes differentially expressed after treatment with a drug or compound
Resource: https://rummageo.com/

Up-regulated or higher (5):
- DDX3Y (DEAD-box helicase 3 Y-linked)
- ZFY (zinc finger protein Y-linked)
- UTY (ubiquitously transcribed tetratricopeptide repeat containing, Y-linked)
- TMSB4Y (thymosin beta 4 Y-linked)
- KDM5D (lysine demethylase 5D)
